Organism: Mus musculus (genes given as human orthologs)
Source: ChEA3 benchmark signatures
Content: genes that go down after a single transcription factor is knocked out, knocked down or overexpressed (GEO study)

Genes (261):
PARM1, GLYCAM1, NDUFV3, TMEM218, PIK3R3, GSTM2, FFAR4, CNPY4, PRSS22, CDO1, BIRC5, MIA, ELOVL5, UQCC3, IRF2BP2, TET2, MIMS2, GSTT2, VIM, CLDN10, ITPRIPL2, TMEM135, DTX3L, PCMTD2, ABRACL,
ITPKB, SH3BGRL, CD74, ZFAND1, NDUFA1, GUK1, UPK2, MAFB, CDC50B, NDUFS2, IAH1, PSMB10, TSPAN3, CLDN6, ECI2, GBP2, HDAC11, SFRP2, TMEM50A, MALAT1, CEMIP2, GATA3, SPPL2A, BCL2L14, WFDC2,
ADAM10, S100A13, ABCG1, ACOT1, JDP2, DNPEP, SLC30A4, GABRP, H2BC21, KCNH1, LY75, COL3A1, HIGD2A, TCEA3, CAV1, SORL1, NRP1, FXYD2, GDE1, CLIP4, COL4A5, IFITM2, DHRS3, CD164L2, STMN1,
USP2, GLTP, TMPRSS2, UBE2C, WNT4, CRABP2, DPT, DEFB1, ADGRG6, AGTR1, WFDC12, CTSE, MACROH2A2, SMIM3, NR1I4, ITIH2, H2AC25, CDK17, ACOT13, LGALS1, GPAT3, DAZAP2, PTN, MT2A, SDC4,
UROD, CMBL, FGFR2, REM2, TMCC2, LSM14B, MIEN1, CORO2A, CTNNBL1, GLMP, RIDA, ADAMTS4, APLP2, HEY1, AQP1, SORT1, EIF4B, FKBP9, SRP14, PSMB9, CADPS2, FAM120AOS, CBR1, FAM25C, DAG1,
APOD, ABHD14B, ARL6IP1, GRN, ACSF2, LPCAT3, FNIP1, PSME2, PIR, ROBO1, NDUFA6, AGO1, BLVRB, YPEL5, ALCAM, DDT, PAM16, SDC2, CITED1, LDHB, TRIM17, PLGRKT, ELL3, TXNIP, CSN2,
KLHL42, DUSP7, TMEM158, NREP, BNIP3L, SLC35F3, COL8A1, HEPACAM2, SUMF1, ANO1, SLC12A2, TNFSF10, PWWP3B, LRRC40, CSN1S1, FCGRT, SPIB, RBMS3, TSPAN12, TLE5, ATP6V0E2, DNAJC12, GNG10, UBE2G1, TAPBP,
FBN2, RDM1, PPTC7, ARRDC3, ABCA1, CXCL17, POSTN, COL1A1, PHYH, GATB, CISD3, MTARC2, LMTK2, HPN, HADH, MCF2L, MUC16, ID2, GSTA4, UFC1, CLEC2D, PRDX6, SIPA1L3, SCP2, NDUFC1,
CSRNP2, LY96, NDUFB10, GLI3, GPC1, ADAMTS15, CEP20, GSTK1, OSTM1, RMND5A, FOXA1, ABHD17C, SLC39A1, SLC25A23, GJA1, ACOT2, PCNP, COPS2, SLC15A2, PRLR, TLCD4, CAPSL, SELENBP1, HP, GALM,
PRDX2, TFAP2A, FGB, KRT23, SLC44A3, SPARC, PCYOX1, COX7A2L, SCNN1A, PREX1, CDK1, PBXIP1, NDUFB11, SRGN, TRIB2, CYB5A, SELENON, HCFC1R1, PLAAT3, GLG1, NR3C2, RAMP3, CCNI, B2M, RC3H1,
UPK3A, LAPTM4A, PRKACA, RNF111, MSRB1, TSPAN1, TSTD2, TNFSF11, DGAT2, DUSP4, PRKAR2B

Experiment: RUNX1 KO MOUSE GSE47375 CREEDSID GENE 2899 DOWN
